Gene list: CRCGN010_HEPG2_24H:E04
Species: Homo sapiens
Database: Harmonizome dataset Carcinogenome Chemical Perturbation Carcinogenicity Signatures
Description: o,o-dimethyl s-[(4-oxo-1,2,3-benzotriazin-3(4h)-yl)methyl] dithiophosphate 2.65 um perturbation at 24 h in HEPG2 (Carcinogenome)
Set type: small molecule perturbation
Association: gene-small molecule perturbation associations by differential expression of gene following small molecule perturbation
Measurement: gene expression by L1000 assay

Increased expression (33):
- ABCC5 (ATP binding cassette subfamily C member 5)
- NUDT9 (nudix hydrolase 9)
- EVL (Enah/Vasp-like)
- PNKP (polynucleotide kinase 3'-phosphatase)
- RRS1 (regulator of ribosome synthesis 1)
- CARMIL1 (capping protein regulator and myosin 1 linker 1)
- E2F2 (E2F transcription factor 2)
- ANO1 (anoctamin 1)
- STK10 (serine/threonine kinase 10)
- MOK (MOK protein kinase)
- ADGRE5 (adhesion G protein-coupled receptor E5)
- RRAGA (Ras related GTP binding A)
- PPARG (peroxisome proliferator activated receptor gamma)
- IKZF1 (IKAROS family zinc finger 1)
- IKBKE (inhibitor of nuclear factor kappa B kinase subunit epsilon)
- EPN2 (epsin 2)
- BLMH (bleomycin hydrolase)
- TIAM1 (TIAM Rac1 associated GEF 1)
- CEP57 (centrosomal protein 57)
- PLS1 (plastin 1)
- MEST (mesoderm specific transcript)
- GSTZ1 (glutathione S-transferase zeta 1)
- GATA3 (GATA binding protein 3)
- DYNLT3 (dynein light chain Tctex-type 3)
- SLC35A3 (solute carrier family 35 member A3)
- CYCS (cytochrome c, somatic)
- SH3D19 (SH3 domain containing 19)
- SRC (SRC proto-oncogene, non-receptor tyrosine kinase)
- LRRC32 (leucine rich repeat containing 32)
- PPIC (peptidylprolyl isomerase C)
- PTK2 (protein tyrosine kinase 2)
- CEBPD (CCAAT enhancer binding protein delta)
- RAD51AP1 (RAD51 associated protein 1)

Decreased expression (37):
- CDC20 (cell division cycle 20)
- LDHD (lactate dehydrogenase D)
- DSG2 (desmoglein 2)
- ACOT9 (acyl-CoA thioesterase 9)
- SLC35F2 (solute carrier family 35 member F2)
- UGDH (UDP-glucose 6-dehydrogenase)
- IDH1 (isocitrate dehydrogenase (NADP(+)) 1)
- TM9SF3 (transmembrane 9 superfamily member 3)
- ITGAE (integrin subunit alpha E)
- KDM3A (lysine demethylase 3A)
- MRPS2 (mitochondrial ribosomal protein S2)
- FBXL12 (F-box and leucine rich repeat protein 12)
- CNDP2 (carnosine dipeptidase 2)
- CDK4 (cyclin dependent kinase 4)
- IARS2 (isoleucyl-tRNA synthetase 2, mitochondrial)
- WASHC4 (WASH complex subunit 4)
- HMGCS1 (3-hydroxy-3-methylglutaryl-CoA synthase 1)
- YME1L1 (YME1 like 1 ATPase)
- PECR (peroxisomal trans-2-enoyl-CoA reductase)
- TCTN1 (tectonic family member 1)
- HEATR1 (HEAT repeat containing 1)
- DNAJA3 (DnaJ heat shock protein family (Hsp40) member A3)
- GNAS (GNAS complex locus)
- DCK (deoxycytidine kinase)
- HMG20B (high mobility group 20B)
- OS9 (OS9 endoplasmic reticulum lectin)
- SOAT2 (sterol O-acyltransferase 2)
- OXA1L (OXA1L mitochondrial inner membrane insertase)
- TSFM (Ts translation elongation factor, mitochondrial)
- LOC124907782 (dual specificity protein phosphatase 22)
- CCNH (cyclin H)
- PTPRK (protein tyrosine phosphatase receptor type K)
- YTHDF1 (YTH N6-methyladenosine RNA binding protein F1)
- CAB39 (calcium binding protein 39)
- FASTKD5 (FASTK mitochondrial RNA regulator 5)
- ITGB1BP1 (integrin subunit beta 1 binding protein 1)
- PRPF4 (pre-mRNA splicing tri-snRNP complex factor PRPF4)
